Nitromethane
Homo sapiens, Enrichr library LINCS L1000 Chem Pert Consensus Sigs

Set type: genes differentially expressed after treatment with a drug or compound
Resource: https://maayanlab.cloud/sigcom-lincs/#/Download

Up-regulated or higher (246):
ABCD3, ABHD2, ADIRF, ADO, AFP, AGT, AHR, AKR1C1, AKR1C2, AKR1C3, AKR7A2, ALB, ALDH3A2, AMD1, ANOS1, APOA1, APOB, APOD, APOH, AQP3, ARF6, ASRGL1, ASS1, AZU1, B4GALT5,
BAIAP2, BBOX1, BEX1, BTG1, C1R, C1S, C3, C4BPA, CAPN1, CCDC6, CCN1, CD59, CDCA4, CDH1, CDH3, CDKN2C, CES1, CFI, CHI3L1, CKLF, CLDN1, CLDN10, CLIC1, CMTM6, CNN3,
COL6A3, CP, CPA3, CPVL, CRISP3, CSTA, CTSG, CTSH, CX3CR1, CXADR, CXCL12, CXCL14, CXCL8, CYB5A, CYP4B1, DDX3Y, DEFB1, DHCR24, DLC1, DMBT1, DPP4, DPYSL2, EIF1AY, EIF4A3, EIF4G1,
EMP2, ENC1, EPAS1, EPCAM, ETF1, FABP7, FASN, FBLN1, FBLN5, FBXO9, FGB, FGG, FOLR1, FOXC1, FRZB, FXYD2, GABRP, GATAD2A, GCHFR, GGTLC1, GLDC, GNS, GPC3, GPRC5A, GPX3,
GSN, GSTA1, HABP2, HACD3, HPGD, HS2ST1, HSPA8, HSPB8, ID2, IDO1, IFI44L, IFIT1, IFIT3, IGFBP4, IGFBP5, IMP3, ITGAE, JCHAIN, JPT1, KAZN, KCNF1, KDM5D, KLF10, KRT10, KRT13,
KRT15, KRT18, KRT19, KRT5, KRT8, KYNU, LAPTM4B, LASP1, LCN2, LGALS2, LGALS3, LHFPL6, LPCAT1, LPL, LY6E, LYN, MAFB, MAMLD1, MAOB, MBD2, MGP, MICB, MMP7, MYC, NDRG2,
NHERF1, NINJ2, NOTCH2, NPTXR, NPY1R, NR2F1, NR2F2, NUP85, ORM1, OSMR, P2RX5, P3H2, PCSK1N, PDGFD, PDZK1IP1, PELO, PHLDA1, PID1, PKM, PLAC8, PLAT, PLK2, PLLP, PMP22, PODXL,
PPL, PPP1R3C, PSCA, PTDSS1, PTGDS, PTGER4, PTK2, PTN, PTP4A2, QSOX1, RARRES1, RARRES2, RHOBTB3, RIPK4, RPS4Y1, RRAS2, S100A10, S100A2, S100A8, S100A9, SAA4, SCPEP1, SEPHS2, SERPINA1, SERPINA3,
SERPINA5, SERPINE2, SERPINF1, SFPQ, SFRP4, SIK1, SKP2, SLC15A2, SLC27A2, SLC34A2, SLC37A4, SLC6A14, SLPI, SNX10, SORD, SOX9, SPINK1, SPINT2, SPON1, STS, SUPV3L1, TACSTD2, TAF11, TAX1BP3, TBCC,
TBX2, TCN1, TENT5A, TFPI, TFPI2, TFRC, TGFBR2, TIMP3, TM4SF1, TMT1A, TPSAB1, TPSB2, TRIB2, TSPAN13, TTR, TXNIP, UGCG, VAMP8, WWC1, YWHAB, ZCCHC2

Down-regulated or lower (247):
AASS, ABCA2, ABCG1, ACADVL, ACKR3, ACVR1, ADA, ADM, ALDH7A1, AMACR, AMPD3, ANAPC13, ANO1, ANO10, ANXA3, APLP1, AQP9, ARMCX1, ARMCX2, ASAP2, ATP5F1D, ATP5MC2, ATP8A1, AUTS2, BAALC,
BAZ2B, BCHE, BHLHE41, BLNK, BMP2, BMP6, C1QTNF3, C5AR1, CA12, CAD, CALML5, CASP2, CD200, CD34, CDC34, CDH17, CDK5RAP3, CEACAM5, CHD9, CKMT2, CLCA2, CLIC3, COL4A5, COL4A6, COX7A1,
CSGALNACT1, CTSV, CXCL5, CYBB, CYLD, DACH1, DAPK1, DCHS1, DDB2, DGLUCY, DKK3, DMD, DMPK, DNTT, DOCK9, DST, ECM1, EREG, F13A1, F5, FA2H, FBN2, FHIT, FHL1, FILIP1L,
FIS1, FLNB, FOSL2, FOXO1, FPGS, FRMD4B, GAB2, GALNT12, GALNT7, GCC2, GOLGB1, GPSM2, GPX1, GPX4, GRB10, GRB14, GRIA2, GRK5, GSDME, GSTP1, GTF3C3, HECA, HMG20B, HNRNPL, HSPA2,
HSPB7, HSPG2, HTR2B, IARS2, ICAM2, IGFBP2, IKZF1, IL2RG, IL32, IQGAP2, IRF1, ITGA5, ITGB3, ITSN2, JUNB, KANK1, KCNJ2, KDM3A, KIF16B, KIF5C, KLHL41, KRT20, LAMA3, LAMC2, LDB3,
LOXL2, LRRC15, LRRC31, MAGI2, MAP3K7CL, ME3, MED14, MEF2C, MEOX2, MERTK, MFAP5, MICAL1, MINK1, MIPEP, MMP19, MN1, MPHOSPH8, MTMR11, MTUS1, MYB, MYL2, MYO1D, MYO5A, MYO6, MYOZ2,
N4BP2L2, NAT1, NAV2, NINL, NKTR, NOVA1, NPIPA1, NPIPB3, NR3C1, NTS, NVL, OFD1, PAN2, PBX1, PCBP4, PCCA, PCDH9, PCK1, PCM1, PCNA, PCP4, PDE4B, PDE4DIP, PER3, PGAP1,
PILRB, PLA2G4C, PLCB4, PLOD2, PLTP, PMM2, POF1B, POPDC3, PPFIBP2, PRKCQ, PSD3, PSEN1, PTOV1, PTPRD, PTPRZ1, PYGB, QPCT, RAB40B, RBM26, RBM5, RELB, RETREG1, RGS5, RHOB, RPS6KA2,
SCG5, SCYL3, SERPINB7, SH3TC1, SHTN1, SLC12A2, SLC16A1, SLC26A3, SLC2A10, SLC39A14, SLC67A1, SMC1A, SMTN, SORBS3, SPARC, SPOCK1, SRPX2, ST18, STK38L, SUCLA2, SULF1, SULT1B1, SYNC, TCF4, TFF1,
TFF3, TGFB1I1, THEMIS2, TIMM9, TLE4, TMEM63A, TNFRSF10B, TNFSF4, TNIK, TPM2, TRAF5, TREM1, TRPC1, TRPM4, TRPS1, TYMS, ULK1, VLDLR, VWA8, WDR45, XPC, ZSWIM8
